Organism: Homo sapiens
Source: Harmonizome dataset Tahoe Therapeutics Tahoe 100M Perturbation Atlas
Set type: drug perturbation
Association: gene-drug perturbation associations by differential expression of gene following drug perturbation
Measurement: gene expression by RNA-seq

Increased expression (100):
HSP90AA1 HSP90AB1 ANXA1 HIVEP2 LOC102724023 RPL37A B2M ZC3HAV1 RNF145 ANKRD28 KMT2C RPL26 MCFD2 MAP4K4 TXNRD1 GPBP1 ZFR VMP1 IGF2BP3 SON RHOBTB3 RPL9 CXCL8 SLC2A3 RBM25
SRRM2 TPI1 SET ROCK1 BIRC3 AKAP12 CDK6 NAP1L1 ABL2 RPS17 SQSTM1 IFIT2 NFKB1 RPS12 SRRM1 MBNL2 TPR PCCA RPS14 TASOR2 RPS2 SIK3 ANGPTL4 BOD1L1 EEF2
FOSB GOLGA4 TIPARP SNRPB2 PPIL4 USP47 DENND4A DDX18 PITPNB WBP11 SEC14L1 RPS3 FOS RALGAPA2 WDPCP PALM2AKAP2 YWHAG KIF5B DDX56 ASH1L EIF5B YY1 DCAF7 CKAP5 MIS18BP1
NSD1 NFE2L2 NEDD4L CUL5 PRP4K WWOX CHKA NOL10 TOP1 CKAP2 TJP1 TGOLN2 LRRC58 PLEKHM3 TMEM245 LARP4 ARIH1 PTP4A2 AHI1 SIPA1L1 GPHN TAF1D SFSWAP BCLAF1 APLP2

Decreased expression (100):
- HSP90B1 (heat shock protein 90 beta family member 1)
- HSPA5 (heat shock protein family A (Hsp70) member 5)
- GAPDH (glyceraldehyde-3-phosphate dehydrogenase)
- AHNAK (AHNAK nucleoprotein)
- HMGA2 (high mobility group AT-hook 2)
- SDC4 (syndecan 4)
- ERO1A (endoplasmic reticulum oxidoreductase 1 alpha)
- ERRFI1 (ERBB receptor feedback inhibitor 1)
- PTMA (prothymosin alpha)
- TM4SF1 (transmembrane 4 L six family member 1)
- SEMA4B (semaphorin 4B)
- BIRC6 (baculoviral IAP repeat containing 6)
- NDRG1 (N-myc downstream regulated 1)
- ATXN1 (ataxin 1)
- TPT1 (tumor protein, translationally-controlled 1)
- SERPINE2 (serpin family E member 2)
- ANXA2 (annexin A2)
- SLC38A2 (solute carrier family 38 member 2)
- ACTG1 (actin gamma 1)
- LOC112694756 (uncharaterized LOC112694756)
- SPAG9 (sperm associated antigen 9)
- KCNMA1 (potassium calcium-activated channel subfamily M alpha 1)
- RAI14 (retinoic acid induced 14)
- THSD4 (thrombospondin type 1 domain containing 4)
- SLC25A37 (solute carrier family 25 member 37)
- PLOD2 (procollagen-lysine,2-oxoglutarate 5-dioxygenase 2)
- NEDD4 (NEDD4 E3 ubiquitin protein ligase)
- TRPC4AP (transient receptor potential cation channel subfamily C member 4 associated protein)
- TPM4 (tropomyosin 4)
- MACF1 (microtubule actin crosslinking factor 1)
- PRELID2 (PRELI domain containing 2)
- OSMR (oncostatin M receptor)
- BMPR2 (bone morphogenetic protein receptor type 2)
- CAPRIN2 (caprin family member 2)
- MCL1 (MCL1 apoptosis regulator, BCL2 family member)
- FBXO11 (F-box protein 11)
- IQGAP1 (IQ motif containing GTPase activating protein 1)
- PYGL (glycogen phosphorylase L)
- ARPC2 (actin related protein 2/3 complex subunit 2)
- LDHA (lactate dehydrogenase A)
- CANX (calnexin)
- FMN1 (formin 1)
- HOOK2 (hook microtubule tethering protein 2)
- PHLDB2 (pleckstrin homology like domain family B member 2)
- PABPC1 (poly(A) binding protein cytoplasmic 1)
- PRKCA (protein kinase C alpha)
- TMEM123 (transmembrane protein 123)
- PPFIA1 (PPFI scaffold protein A1)
- ZFAND3 (zinc finger AN1-type containing 3)
- FLNB (filamin B)
- UBE2E2 (ubiquitin conjugating enzyme E2 E2)
- TAOK1 (TAO kinase 1)
- HERC4 (HECT and RLD domain containing E3 ubiquitin protein ligase 4)
- COL5A1 (collagen type V alpha 1 chain)
- POLR2A (RNA polymerase II subunit A)
- PGK1 (phosphoglycerate kinase 1)
- LMO7 (LIM domain 7)
- FLNA (filamin A)
- ACTN1 (actinin alpha 1)
- WSB1 (WD repeat and SOCS box containing 1)
- ARFGEF3 (ARFGEF family member 3)
- PKM (pyruvate kinase M1/2)
- GBE1 (1,4-alpha-glucan branching enzyme 1)
- BRIP1 (BRCA1 interacting DNA helicase 1)
- APP (amyloid beta precursor protein)
- SETD5 (SET domain containing 5)
- RALY (RALY heterogeneous nuclear ribonucleoprotein)
- NF1 (neurofibromin 1)
- PODXL (podocalyxin like)
- TAF15 (TATA-box binding protein associated factor 15)
- ZNF292 (zinc finger protein 292)
- RNF130 (ring finger protein 130)
- N4BP2L2 (NEDD4 binding protein 2 like 2)
- AGAP1 (ArfGAP with GTPase domain, ankyrin repeat and PH domain 1)
- CDH4 (cadherin 4)
- ABTB2 (ankyrin repeat and BTB domain containing 2)
- RNF213 (ring finger protein 213)
- DNER (delta/notch like EGF repeat containing)
- VIM (vimentin)
- RORA (RAR related orphan receptor A)
- CALU (calumenin)
- DPYD (dihydropyrimidine dehydrogenase)
- UMAD1 (UBAP1-MVB12-associated (UMA) domain containing 1)
- PARD3 (par-3 family cell polarity regulator)
- RANBP17 (RAN binding protein 17)
- ELF2 (E74 like ETS transcription factor 2)
- AKAP13 (A-kinase anchoring protein 13)
- RAB1A (RAB1A, member RAS oncogene family)
- GPC6 (glypican 6)
- FARP1 (FERM, ARH/RhoGEF and pleckstrin domain protein 1)
- PTK2 (protein tyrosine kinase 2)
- ZNF609 (zinc finger protein 609)
- MEF2A (myocyte enhancer factor 2A)
- SIPA1L3 (signal induced proliferation associated 1 like 3)
- TANC2 (tetratricopeptide repeat, ankyrin repeat and coiled-coil containing 2)
- MAP1B (microtubule associated protein 1B)
- IARS1 (isoleucyl-tRNA synthetase 1)
- TMSB10 (thymosin beta 10)
- NUP58 (nucleoporin 58)
- LAMB1 (laminin subunit beta 1)

Gene set: Tomivosertib_SW 1271
Tomivosertib perturbation in SW 1271 cell line (Tahoe Therapeutics)
